Organism: Homo sapiens
Source: Enrichr library Drug Perturbations from GEO
Set type: genes differentially expressed after treatment with a drug or compound
Resource: http://www.ncbi.nlm.nih.gov/geo/

Up-regulated or higher (208):
ACTG1 ANKRD11 AP1G1 ARF4 ARPC5L ASNS ATF4 BCAS2 BEX4 BRD2 BTG1 BUD31 CARS1 CCDC28A CCN2 CEBPB CEBPG CHCHD2 CNIH1 COMMD8 COX7A2 COX7A2L CSNK1A1 DAP3 DCP2
DDIT3 DDIT4 DDX5 DUSP6 EDF1 EEF1A1 EEF1A1P9 EEF1D EEF1G EEF2 EGR1 EIF1 EIF2S2 EIF3D EIF3E EIF4A2 EIF5 EMG1 EPRS1 ERCC1 FAM168B FAU FHL1 FIS1 FTH1P5
FTL GAGE3 GAGE5 GAGE8 GARS1 GHITM GOT1 GTF2B H2BC12 H3-3B HAX1 HEBP2 HERPUD1 HEY1 HOXC6 HSPA5 HSPA9 HYOU1 IARS1 IER2 IFRD1 INTS13 ISCU KCMF1 KLF10
LAMB3 LIMA1 LIN37 LRIF1 MAFF MAGEA5P MAGEB2 MAP1LC3B MARS1 MKNK2 MMADHC MOAP1 MORF4 MORF4L2 MRPL49 MT1H MT1HL1 MT1X MT2A MTHFD2 MYL12B NARS1 NDUFA13 NFE2L1 NFE2L2
NIBAN1 NPIPB5 NQO1 OARD1 ODC1 OGT PFDN2 PIGP PKD1P1 PNRC2 PPP1R11 RACK1 RBM22 RHOA RHOB RIOK3 RPF1 RPL12 RPL13 RPL13A RPL18AP3 RPL19 RPL23A RPL24 RPL27
RPL27A RPL28 RPL3 RPL32 RPL34 RPL35 RPL36 RPL36A RPL37 RPL39 RPL4 RPL41 RPL6 RPL7A RPL8 RPL9 RPLP0 RPLP0P6 RPLP1 RPLP2 RPS12 RPS13 RPS14P3 RPS15A RPS16
RPS18 RPS19 RPS2 RPS20 RPS23 RPS27 RPS27A RPS29 RPS3 RPS3A RPS4X RPS6 RPSA RSL24D1 SARS1 SCAF8 SEC31A SEPHS2 SLC25A6 SLC38A1 SLC38A2 SLC39A14 SLC3A2 SLC7A11 SLC7A5
SNHG32 SPG11 SQSTM1 TARS1 TCEA1 TDRD12 TES TFE3 TIMP1 TMBIM4 TMBIM6 TMSB10 TMSB4X TNFRSF12A TPT1 TRIB3 TRMT112 TSG101 TXNRD1 UAP1 UBA52 UBC UCHL1 UFM1 UPF3B
UPP1 WARS1 WDR45 XAGE1B XPOT YARS1 YRDC ZNF302

Down-regulated or lower (392):
ABHD3, ACADM, ACAT1, ACAT2, ACSL4, ACTL6A, ACTN1, ACTN4, ADAM9, ADI1, AGPAT5, AHCY, ALDOA, AMD1, AMIGO2, ANP32A, ANP32E, ANXA2, AP3S1, APLP2, ARL5A, ARL6IP1, ARMC1, ASPH, ASPM,
ATOX1, ATP1A1, ATP1B3, ATP5F1C, ATP5F1E, ATP5MC1, ATP5MC3, ATP5ME, ATP5PB, ATP5PF, AXL, B2M, BAG3, BEX3, BLOC1S5, BNIP3, BUB1B, BZW2, C19orf53, C1QBP, CALM2, CANX, CAV1, CAV2, CBX1,
CBX5, CCDC86, CCN1, CCNA2, CCNB1, CCNB2, CCNC, CCNG1, CCNH, CD44, CDC123, CDC20, CDCA3, CDK1, CDK2AP1, CDK4, CDKN1B, CDKN3, CENPA, CEP55, CETN3, CISD1, CKAP2, CKS2, CLNS1A,
CNN3, COPS3, COTL1, COX5A, COX6C, COX7B, CPOX, CS, CSE1L, CTCFL, CTNNAL1, CTSC, CUTA, CYB5A, CYC1, CYCS, CYFIP1, DBF4, DBI, DDAH1, DDX39A, DERA, DHFR, DLGAP5, DNMT1,
DPY30, DSTN, DUT, DYNLL1, EBNA1BP2, ECI2, ECT2, EHD4, EID1, EIF1AX, EIF3K, EIF4E, ELOC, EMP1, EMP3, ENO1, ENY2, ERH, ETFA, F2R, F2RL1, FABP5, FAM3C, FBL, FBXO5,
FDFT1, FDPS, FKBP3, FOSL1, G0S2, GCSHP5, GGCT, GGH, GINS1, GLDC, GLO1, GLRX5, GMNN, GNG10, GNG11, GOT2, GPX4, GTF2A2, GTF2IP1, GTF3A, H2AZ1, H3P6, H4C3, HACD2, HAT1,
HDAC1, HDGF, HIKESHI, HMGA2, HMGB1, HMGN3, HNRNPA1L2, HNRNPA1P10, HNRNPA2B1, HNRNPAB, HNRNPC, HNRNPD, HOXB2, HPRT1, HS3ST3A1, HSP90AB1, HSP90B1, HSPA1A, HSPD1, HSPE1, ID1, IFITM2, IFT57, ILF2, IMPA1,
ISOC1, ITGA6, ITM2B, ITPRID2, JPT1, KIF11, KIF18B, KPNA2, KTN1, LAPTM4B, LASP1, LBR, LDHA, LGALS1, LIPA, LOC283683, LSM5, LSM6, LSM7, LYPLA1, MACF1, MAD2L1, MAPKAP1, MARCKS, MCM3,
MCM6, MCM7, MDH1, MIR1244-3, MIR21, MRPL13, MRPL15, MRPL3, MRPL33, MRPL34, MRPS28, MSMO1, MSN, MTCH2, MTERF3, MTHFD1, MYBL1, MYH10, MYOF, NAA50, NACA4P, NDUFAF4, NDUFB4, NHP2, NME1,
NRIP1, NT5C2, NT5E, NUCKS1, NUCLEOLIN, NUP107, NUSAP1, OAT, OIP5, PA2G4, PABPC3, PABPC4, PAICS, PBK, PBX3, PCLAF, PCMT1, PCNA, PDCD5, PDIA3, PDIA6, PEG10, PFN2, PGAM1, PGK1,
PHB1, PKIA, PKM, PLAC8, PLAU, PLBD1, PLP2, PLS3, POLR2H, POLR2J, POLR2L, POP5, PPA1, PPIB, PPP1CC, PRC1, PRDX4, PRDX6, PRKDC, PRMT1, PSMA4, PSMA6, PSMA7, PSME2, PSMG1,
PSMG2, PTDSS1, PTMA, PTMAP5, PTPRO, PTTG1, PTX3, QARS, RACGAP1, RAD21, RAD51AP1, RANBP1, RARS1, RBBP7, RBMX, RBX1, RCN2, REXO2, RHOC, RIDA, RLIM, RNASEH2A, RPA3, RPL26, RPL36AL,
RPN2, RPS9, RRM2, RWDD1, S100A10, SAC3D1, SACS, SCD, SDCBP, SDHAF3, SEC61B, SEC61G, SEPTIN2, SERBP1, SF3B5, SHCBP1, SLBP, SLC20A1, SLC25A24, SLIRP, SMG1P2, SMS, SNAPC1, SNRNP25, SNRPA1,
SNRPB2, SNRPE, SNRPF, SNRPG, SNX3, SNX7, SOD1, SPC25, SPCS1, SPP1, SPRY2, SRP14, SRSF1, SRSF2, SRSF3, SRSF9, SSB, STC1, STEAP1, STRA13, SUMO2, SUMO4, SYNCRIP, TBCA, TCEAL1,
TCEAL9, TIMM8B, TKT, TM4SF1, TMA7, TMED5, TMEM123, TMEM14A, TMEM14B, TMEM158, TOMM40, TOP1, TOP2A, TPI1, TPM1, TPRKB, TPX2, TRA2B, TRIP13, TTK, TUBA1A, TUBB, TUBB3, TUBB4B, TUBB6,
TUBG1, TYMS, UBB, UBE2C, UBR7, UGCG, UGP2, UQCR10, UQCR11, UQCRC2, UQCRH, VDAC1, VDAC3, VIM, WLS, YWHAQ, ZWINT

Set: azacitidine DB00928 human GSE29077 sample 2544
Study: GSE29077
